Set: CRCGN016_MCF10A.TP53.M_24H:L23
Species: Homo sapiens
Database: Harmonizome dataset Carcinogenome Chemical Perturbation Carcinogenicity Signatures
Description: hydroxyprogesterone caproate 33.26 um perturbation at 24 h in MCF10A.TP53.M (Carcinogenome)
Set type: small molecule perturbation
Association: gene-small molecule perturbation associations by differential expression of gene following small molecule perturbation
Measurement: gene expression by L1000 assay

Increased expression (420):
POLD4, DNAJB2, PCK2, FHL2, SERPINE1, ST6GALNAC2, IL1B, STX1A, GLRX, ITGB5, LRP10, DUSP4, UGDH, EDEM1, P4HA2, EGR1, CCDC92, KLHL21, NUCB2, CTSL, CNRIP1, KCTD5, S100A4, IER3, CARS1,
MNT, TRIB1, COPB1, CALU, FOXO4, STUB1, BACE2, GOLGB1, GFPT1, CSNK1E, SLC2A10, AGR2, TXNRD1, ITGA2, IL1A, KDM5A, MTHFD2, BDKRB2, ABHD6, CHIC2, DNASE1L1, SLC67A1, SLC27A3, CUL7, G0S2,
MAGED1, MVP, PTHLH, TM9SF2, SLC16A4, TRIOBP, MBNL2, NCK2, PYCR1, COPG1, SFXN3, TMEM40, ZNF587, TMEM184B, DUSP6, PRAF2, SYNGAP1, GPR153, HGSNAT, BNIP3L, VAT1, VEGFC, KIFC3, PHGDH, LPGAT1,
SMAD3, PLAUR, EPHA2, ATP8B1, SQSTM1, HMOX1, KCNK1, MAP7, HAUS2, RABGEF1, S100P, LONP2, ORAI3, TFF1, TSG101, GAA, MEGF8, GRB10, PDGFA, ECH1, IL4R, WIPI1, EIF4G3, KIF21B, PLEC,
VPS9D1, YIPF3, TNFRSF12A, MAP4, WDTC1, FOSL1, RHBDF1, DIP2A, ATOSB, ACADVL, PORCN, ZNF611, MLLT11, ANKRD11, ALDOC, FSTL1, HBEGF, BCORL1, ATP1B1, KDELR3, DCBLD2, CYP27B1, AGL, CDA, NDEL1,
SEMA3B, LRRFIP1, TAOK1, FAM131A, PRRG1, DVL3, TERF2IP, FNDC4, FURIN, AARS1, STX4, NRIP1, R3HDM2, CIRSR, KIF3C, CDPF1, STXBP2, APBB1, OGA, ANGPTL4, GFOD1, RRAS, YPEL5, RABAC1, KDM6B,
SERINC3, PGPEP1, MICAL1, SEC31A, LARP6, TMEM41B, SH3BGRL3, TFE3, ITGA5, TM9SF3, UBXN7, PTPN12, ZMYM2, EGR3, MAPK3, CDIPT, MAFG, TTC3, DLGAP4, UBE2H, TNS4, ATF4, LUZP1, POM121, FAM50A,
SHC1, NDE1, PRSS3, PARP3, DVL1, ALPK1, ACBD3, LIF, MBOAT7, BEST1, CD151, MYH9, PTPRE, PTP4A3, OSBPL2, MKNK2, PGF, RCN1, MAP1B, FAM114A1, PLEK2, PLEKHG3, HDLBP, GARS1, RNF24,
ZNF665, GNAI2, TGFB1I1, PHF20L1, UBA6, KDSR, CTF1, KCTD17, ADAM8, ITPRID2, GOLGA3, ARHGEF2, TGFBI, GSK3B, PYCARD, SUN2, MAGED2, H1-0, CHAC1, CDCP1, PRR11, MYO1E, CTSZ, CYP24A1, CASP2,
NECTIN2, MZT2B, AXL, LOC124904942, RTN4, TWF2, SPATA20, ST3GAL1, LXN, PKN1, NIT1, TPBG, LAMB3, TBC1D8B, UAP1, DAPP1, EREG, FKBP14, USP9X, HBA1, TNFRSF1A, NPC1, SPATA2L, COL7A1, LRCH3,
TRIB3, BHLHE40, ZNF358, POPDC3, PYGB, NPY5R, CAP1, USO1, SSR3, RAP1GAP, AMPD3, RAB5B, SRC, RELB, C2CD2, ANXA6, RAB11FIP5, CALCOCO1, RHOF, ANXA5, POF1B, UBE2L6, ZNF586, HERPUD1, EPHB2,
CCS, RRBP1, PPP2R5B, CTSB, GMPPA, LAMC2, R3HDM4, TTC17, MARF1, IFNGR2, KLF10, RSF1, QSOX1, ASNS, SERPINB8, ABCC3, PLAU, BCAS4, UGGT2, LOC127933115, ELAVL3, IGBP1, MBD5, GLG1, JARID2,
LOC122539214, STT3A, MACF1, HYI, PPARG, GRN, MYL6B, TMCC2, AAMDC, MOSPD2, LGALS1, EBLN2, PGLS, WSB1, IGFBP6, FKBP9, BSDC1, EFEMP2, EIF2S3, INPPL1, GABARAPL1, NEDD4, SLC7A11, DCAF8, HMGCL,
RB1CC1, DIO3, PJA1, MBOAT2, BSG, MARCHF2, STX16, RAB3GAP1, HMGA2, SLC44A1, SERPINB2, CXCR1, ADAM17, CLIP1, MGLL, BLCAP, ARL4D, PYGL, MAP1LC3B, NOL3, WDFY3, ZMYND8, ARMCX3, GCC2, CLCF1,
IER2, TMCC1, MEAF6, FBXW4, CHPF2, RCOR1, RAP2A, TASL, RALGAPB, TPM2, FGD6, SEPTIN5, ARFGAP1, PINK1, ACOX2, AMN, ASPH, MPST, YIPF2, ASS1, ECM1, ARHGEF5, DNAJC1, ADGRG1, DOCK5,
ABCA2, MACO1, PROS1, SLC25A36, RHOC, GDPD5, TPD52L2, PPBP, RBP4, CACFD1, BBX, ENPP1, SLC35E1, PLP2, TSPAN5, NIPSNAP1, DMTN, JUN, AFTPH, KLHL24, CDKN2D, RHOG, GTPBP2, PTGS1, WIPI2,
SLC16A6, PFKFB4, GSDME, TGFA, ATG9A, ACTN4, AHNAK2, STXBP1, FN1, GALNT6, DRAP1, IL11, TMBIM1, CAMK2N1, TES, MUC13, STRN3, SIRT3, ARAP1, PGGHG

Decreased expression (668):
CDC45, DCK, PCNA, POLE2, ADRB2, MCM3, CCNB2, CDC20, MYBL2, PSMG1, NUP85, POLA2, DSCC1, DNTTIP2, STMN1, CENPM, PRR15L, GINS2, BIRC5, CDK1, SUV39H1, CDC6, MCM10, TK1, EZH2,
RFC3, LAP3, FEN1, GINS3, PLK1, GADD45B, FANCI, TSC22D3, OIP5, TIMM8A, CYCS, HMGCR, PARP2, MRPS7, RPUSD2, CCNA2, OXCT1, GRWD1, TIPIN, AURKB, PDSS1, RFC2, KIF15, MAD2L1, COG2,
DBF4, FIRRM, CIAPIN1, NUSAP1, NLRP2B, AUNIP, LSM6, MCM7, MRPL19, CDCA8, HADH, CHAF1B, PARPBP, ILF2, MCMBP, HSD17B11, ERCC6L, CENPX, CD320, PAXIP1, FOXM1, NEIL3, UBR7, PYDC1, ITGAE,
NCAPH, TRIP13, SPC25, BRCA1, ASF1B, GINS1, CCNF, CENPU, GEMIN2, MCM5, DTL, LSM5, KIF18B, INSIG1, CHEK1, MSH2, PSRC1, EXOSC8, RFC4, CDCA3, CCNB1, TMPO, RAD51AP1, EXO1, MRPL11,
MRPL46, BLM, NCAPD3, VRK1, FASTKD3, RMI1, TMEM109, ABT1, DSN1, KIF20A, ZWINT, SMNDC1, PRPF4, NOL11, GMNN, PGAM4, FANCG, LBR, POLR2D, POLD1, TTI2, MSMO1, CDC7, TRAP1, PBK,
HMGB2, ZNHIT2, DDX39A, THAP10, C1QBP, MRTO4, WDHD1, YEATS4, EIF4A3, ZNF35, SKA1, HNRNPM, RPA3, CSTF1, FXN, WDR73, CCDC86, WRAP53, UCHL5, DNA2, HAT1, TEFM, PSMA2, ANKRD49, WDR77,
LINS1, DCAF17, MCM6, PARP1, TIMM10, CENPS-CORT, CENPN, POLE3, CDC25A, MYNN, TTK, MCM4, DNMT1, CSTF2, SPDL1, RAD54L, BIRC3, BZW2, ZDHHC6, GTF2A2, NFIL3, DEPDC1, WDCP, H2AX, CLN6,
RGS1, FBXO5, BCS1L, BRIX1, USP1, SULT1E1, PNPO, XRCC6, LRIG1, CHAF1A, SPPL2A, SHQ1, MNS1, TOE1, UNG, CDT1, AARSD1, HIRIP3, UQCR10, ARMCX5, STOML2, DUT, YKT6, HSD17B10, PRC1,
ZSCAN5A, SLC1A3, SNRNP25, TRAIP, NCAPG2, CEP76, TOP2A, GEMIN4, TOR3A, THAP11, ERI2, DDX19A, CRIPT, C2CD5, GNPDA1, WDR74, KANSL2, GEMIN6, ADI1, CIRBP, SLC25A10, CDK4, UBE2C, TBC1D10C, POP7,
DTYMK, ELAC2, RAD51, RMDN3, KIF4A, DNAJC8, PFAS, USP39, NUBP2, HERC5, SDHAF3, RNASE7, NUDT15, DHFR, GLOD4, WDR12, NEK4, CDC23, KITLG, SNX10, TXNL4B, NUP160, KANSL1, GYG1, MRPL44,
WBP11, PLSCR1, CDC25C, SETMAR, PPP2R3C, SNRPE, COIL, MED27, MYO19, DNM1L, SNRPD2, MRPS11, NUP155, RPP40, TEDC2, DPH2, PRCC, LSM3, TRAPPC2L, POLE, GET3, PSME3, UTP6, RCL1, TSEN2,
RBM14-RBM4, CENPC, CENPI, SS18L2, PSMC3IP, TTC23, MED28, RFC5, WDR3, ZNF200, MAK16, BORA, MRPS27, KBTBD4, DLGAP5, PSMC1, MCAT, NDC1, TATDN2, GPS1, TEX10, MELK, PSMB10, SESN1, SIVA1,
COQ6, SURF2, CENPA, PWP2, MTHFD1, ORC3, ITGB3BP, HINFP, DNAAF2, RGS2, SPAG5, KIF11, ARHGAP11A, RAD51C, UXT, MTERF4, PAFAH1B3, MRM3, PMS1, POLR1G, URB2, NLE1, IPO4, ZNF232, GTPBP8,
GCH1, CFAP20, NUDT1, PSMD3, NAT10, CINP, TMEM33, DHX35, CCNE1, NDUFAF4, PRMT5, DDX11, TAF5, NUP37, MTG1, SNRPC, NOP16, METTL17, G3BP1, SNRPF, ANKRD46, NUP54, DNAJC15, E2F1, NDUFB6,
DDX46, MRPL58, DHX8, PLK4, MPHOSPH10, JAM2, ANAPC1, HSPE1, NASP, PPP1R8, NIP7, MRPS2, ENTR1, XPO4, PGP, EIF2B1, PIMREG, SPON1, MYBL1, UMPS, RRM2, OXSM, RBL1, ECD, CDC73,
HSPA14, REXO5, SRSF2, SNRPA1, RECQL4, RUVBL1, RACGAP1, MOCS2, POLR3K, PPM1D, SRBD1, NSF, EBNA1BP2, PSMC4, TEAD4, CCT8, INTS5, MRPL12, SNRNP40, CGRRF1, RPP30, PAICS, INTS12, POLR1E, NPDC1,
RIOK2, MAGOHB, MRPL34, CYP4B1, CAAP1, ATRIP, NEK2, EDC3, MCM9, NME1, NDC80, TMX2, SF3B4, E2F8, SPOUT1, DLAT, PAGR1, PSMA3, ATG3, GINS4, NOC2L, TFRC, MIS12, DCTN3, NSMCE4A,
EAPP, NUFIP1, DFFB, ANAPC15, ALG5, EED, CCL18, SAXO6, SAE1, RRS1, AMDHD2, NEMP1, TRMU, TFAM, POLR3B, OSGEP, PRPSAP2, CCT3, CD48, TACC3, ZNF557, DHRS7B, ATG7, TDP1, HERC6,
ZCCHC10, REEP5, ORC6, TROAP, MTO1, ARHGAP15, TTC33, E2F6, DHX30, KIF18A, AURKA, URM1, LMNB1, TRIAP1, ABCF2, NUP42, FANCC, SRSF7, DDX23, XPA, SRMS, RAB33B, CCNE2, TIMELESS, DCAF15,
TMEM177, AFG2B, ARMC7, BUB1B, CCNC, ZMYM1, POLR2K, TMEM100, DNAJC11, DDX28, GCFC2, THOP1, TTC27, PPIH, MAP3K14, PYCR3, QRSL1, TIMM8B, MYZAP, LBHD1, HMGN2, RFWD3, NUP62, IFIT5, PSMC5,
TMEM97, GADD45G, TMX1, BNIP1, UTP18, NDUFS3, GTF2H4, UFM1, DHX9, DNM1, NXT1, THAP1, HJURP, PGRMC1, PSMD6, ATXN7L1, TDG, COMMD9, VBP1, UFD1, ZNF473, NUP107, MRPS17, ABCE1, FAF1,
SRSF3, TWNK, CPSF7, CPB2, RAD54B, MLH1, TRMO, NOL8, LDHD, ATAD5, PCCB, CCL19, TARBP2, ZNF322, SUPT16H, DBI, SHCBP1, GIN1, LIAS, SMC4, ADISSP, CASP8AP2, TRMT5, DDX47, ACTL6A,
SDHD, ASF1A, POLR3C, NIF3L1, MRPL4, LARS2, GTF2B, HSPA8, INTS14, UBIAD1, PRPF19, NUP93, COA1, PCYT2, EXOSC9, KIF22, KCNJ8, THOC1, MAIP1, XRCC3, SRSF8, METTL4, POP5, PAK1IP1, COMMD8,
CCT5, PRKAG2, THUMPD2, CENPQ, ATAD2, UBXN8, WDR70, ZNF202, METTL18, MKKS, JMJD4, VCPKMT, RPIA, KIAA0586, APEX1, METTL13, NPM3, DOLK, STIMATE, ATG5, ENPP2, CETN3, PRPF31, PMPCA, GPN3,
EXOSC5, NOC4L, TMEM126B, RIPPLY2-CYB5R4, NOC3L, NT5DC2, RRP15, MIS18A, ORC5, CASC3, TBPL1, SOSTDC1, GCDH, KAT5, MBIP, NSDHL, ANAPC10, COX11, RBM23, MDN1, LIN9, LIPT1, NCAPD2, PRPS1L1, CTCF,
DDX49, UBAC1, ISG20L2, TRDMT1, CACTIN, HROB, HOXA5, RPP25, MRPS16, PCIF1, YJU2, LRRC40, CKS1B, AK6, TTC31, HMGN3, ZFP37, PIK3R3, GOLM1, TSPAN12, ZBTB5, SFMBT1, PSMC3, CEP192, TYW2,
STIL, EIF2B3, HEATR3, ELP4, LRPPRC, PRMT7, RBBP8, CHCHD7, HAUS7, AASDHPPT, ASDURF, PXMP2, LIFR, SMG8, PHB1, ZNHIT3, ANAPC2, SMARCE1
